Organism: Homo sapiens
Source: Enrichr library L1000 Kinase and GPCR Perturbations
Set type: genes differentially expressed after knockdown, knockout, mutation or overexpression of the named gene
Resource: https://clue.io/

Up-regulated or higher (300):
CRX, TNXB, FZD9, SGSM2, TCP10L, ELSPBP1, SLC2A4, SCGB1D2, PAPOLG, ZNF135, CDK10, EXTL1, ZNF202, MAGEB4, PPARA, DLGAP2, GPR68, EPOR, GPR85, BTN2A2, NOX3, KLRA1P, TAS2R13, SPIDR, ZNF749,
TRIM48, PPIA, SLC6A5, LOC100093698, MIR600HG, ROBO3, KCNJ5, ZNF287, SPRED2, FETUB, THRA, NPHP1, TCL6, CAB39L, MST1L, CEP250, PCDHGB6, SSTR2, ZNF221, GRM8, GYPE, ZNF343, MC2R, TNPO2, RAB3GAP1,
GNAT1, LOC441204, VAX2, ABCC5, UROD, ELOA2, ACTG1, PRO2012, HCRTR1, EMX1, CFAP74, BRS3, LRRC23, SCTR, NRL, TAS2R10, SEC14L4, ROBO4, CYP2B6, PSD, AMOT, TIMP1, DNAJC4, TMEM8B, GNAS,
RPL23A, RPL19, CNGB1, TGFB3, TMOD2, ADARB1, MTNR1A, STARD3, ZFP2, MYO7A, DYNC1LI2, LGALS4, KIAA0509, PDE6H, SLCO5A1, USP49, SEMA4F, FMO6P, PDGFB, CRHR1, OR7A17, ZNF224, SLC24A1, ADRA1A, PFKFB2,
DHRS12, RAB40A, GABPB1-IT1, MAP2K7, ZNF205-AS1, HES2, GP5, TRPC7, MCF2, LOC282997, MSI1, AANAT, LINC00474, TTTY2, ZNF606, DHX58, DFFB, GLRA1, NEUROG1, PTPN1, GUCY2C, KLHL28, TBX6, GFM1, VHL,
GPR37L1, CUL7, PPARD, TBC1D1, TAB1, CDK5R1, DCAF13, SIGLEC8, RAD52, ZNF358, GPR3, SACK1E, KANK1, PRMT2, JAK3, MAGEL2, SLC22A17, ATP4B, PRDM9, ZNF821, DCAF4, GRIK1, MLNR, FOXD3, OR3A2,
ICAM1, SHFL, CEP162, SYN3, TESPA1, METTL9, STK25, DKFZP434C153, EDDM3A, LARGE1, RPS28, EGF, ARSD, EXOC7, ANP32CP, VENTXP1, GYPB, POFUT2, A4GNT, RBP3, XYLB, MYEF2, DDIT4, KCNB2, PHEX,
LINC01963, FN3K, LOC92249, PCDH11X, HOXA11, MYOG, ASB4, FBXO24, RPS20, KCNH6, GOLGA6A, HNF4A, NSUN7, C14orf93, SDC1, SARDH, SLC6A9, ZNF507, NPAT, RAVER2, AGBL3, SLC45A2, ALG12, GRIP1, CDH20,
OR7A5, ROS1, RPS18, PLCH1, DELEC1, TAOK2, ZFY, RXRB, PDC, ADAMTS6, CPN2, PAX3, CACNA1E, CRISP1, THRB, MZF1, ACAD10, CIAO3, MAGEB3, SOX14, TAAR2, ZNF419, DNAH9, TAS2R16, PATZ1,
RBM41, CCDC9, DAGLA, NEUROD2, SLC5A4, TLE1, DHRS7, MS4A2, TPT1, CEP41, FBXO38, DAB1, LOC145678, GPX5, ASIC2, GRAP, AVPR1A, ACADS, HOXB8, DTNB, ADAMTS7, GSC2, TBR1, H2AC15, TNKS,
ZNF3, RBMY2FP, EDDM3B, ZNF549, CBLIF, USH2A, CACNG2, MKRN3, ZNF362, CDADC1, ECH1, GAB1, ASCL2, DGCR6L, ST3GAL5, ZXDB, CROCC, STAMBPL1, OR7A10, NFRKB, GADD45A, CFAP410, RREB1, TMEM121, NIPSNAP1,
ADAM7, LMF1, APC2, TRPM1, RUSF1, IGH, SGSM3, LARP7, XCR1, MC1R, ZNF816, GUCA1B, OR3A1, ZBTB40, DNAAF1, NYX, PTH, ATP8B3, TAF6L, EDA, CAT, AGTR2, TUBG2, NPBWR2, FSCN2

Down-regulated or lower (300):
ABCF2, ACRV1, ACTL7B, ACVR1B, ADAM18, ADAM20, ADRB1, AGFG2, AIMP2, AKAP3, ALX3, ANXA2P3, AOC2, AOC4P, AP4S1, ARHGAP10, ARHGAP33, ARK2N, ARMC8, ATG3, ATXN7L1, AUNIP, AURKA, BCL2L10, BLTP3B,
BLZF1, BMS1, BRCA1, BRD7P3, BTG4, CA5A, CACNA1B, CBL, CD58, CDC45, CDKN2A, CEACAM3, CENPM, CENPQ, CEP55, CES1, CHRNA3, COG2, CPLX2, CR1, CRYBB3, CRYBG2, CRYGA, CST8, CT55,
CTNNAL1, CYP19A1, CYP20A1, CYP2U1, DBR1, DDX3X, DHX8, DPF1, DPY19L1P1, DR1, DRD2, DUSP7, E2F1, EBNA1BP2, EBP, EFR3B, EGR4, EIF4G2, EIF5, ELK4, ELL, ELOVL6, EMC1, ENOPH1, ERC2-IT1,
ERCC6L, ESPL1, EXOG, EXOSC2, EXOSC7, FAM204A, FAM76A, FBXO40, FGF23, FGF6, FNDC8, FOXE3, FOXP3, G6PC2, GABRA4, GABRG3, GAN, GDAP2, GEMIN7, GJB3, GLRX3, GNAI3, GPR21, GPR31, GRN,
GSG1, H1-6, H2AP, H4C13, H4C2, HERC3, HEXA-AS1, HMG20B, HMGCS1, HNRNPU, HSD17B10, HTR1D, HTR5A, HUS1, HYAL3, IARS2, ICMT, IDS, IFNA6, INO80D, INPP1, INSL6, IPPK, ITGAE, ITGB5,
JMJD6, KCNC3, KCNK7, KDM4D, KIF2C, KRT32, KRTAP5-9, LETM1, LHX5, LINC00837, LINS1, LMTK2, LOC100131510, LOC729164, LOC730227, MAN1A2, MAP7D3, MAPK1, MAPKAPK3, MBD2, MED18, MED27, MLLT10, MMP25, MOS,
MPL, MRPL12, MRPS12, MRTFA, MTNR1B, MTO1, MYCBP, MYF6, MYH6, NAA80, NCAPH, NCBP1, NECTIN1, NEIL3, NFKBIB, NME8, NOCT, NOP16, NPHP4, NPY2R, NRF1, OPRM1, OR12D2, OR52A1, PACC1,
PADI4, PARD6B, PAX8, PAX9, PBOV1, PCBD1, PCDHB1, PGAM1, PGK2, PHAF1, PIK3C2B, PIWIL1, PKD2L1, PKNOX1, PLAAT2, PNP, POLR2A, POLR2D, POM121L9P, POP4, POU2F3, PPP4R2, PRKAA2, PRKN, PRO2964,
PRPS1L1, PSG11, PSMC3IP, PSME3, PTAFR, PTPN21, PTPRR, PVT1, QSER1, RANBP1, RBFA, RBM19, RBM34, RIOK3, RNF126P1, RNF8, RPL21, RPL32, RPL39, RPLP0, RPS12, RPS15A, RPS29, RPS3A, RPSA,
RSPH6A, RUNX2, RYR2, S100A5, SCAND2P, SCIN, SDHB, SEC22A, SEMA6C, SENP5, SETD4, SFMBT1, SHQ1, SIGLEC7, SLC19A1, SLC75A1, SMC4, SMG6, SMG7, SNX27, SOCS7, STUB1, SUPT3H, TARDBP, TAS2R7,
TCP11, TCP11L1, TEAD1, TEC, TEX10, TEX13B, THBD, THOC5, THOP1, THUMPD2, TIMM17A, TIMM23, TIMM8A, TLL2, TMEM109, TMEM40, TNFSF11, TNP1, TOP3A, TOX4, TPSG1, TRAIP, TRIP11, TRPC3, TSBP1,
TULP2, TXNRD2, UBE2A, UBE2D1, UBE2K, UBIAD1, UEVLD, ULBP1, UNC5C, URB2, USP2, VCPIP1, VWA7, WDR4, WNT8B, WSCD2, YIF1B, ZBTB32, ZIC4, ZNF280B, ZNF442, ZNF473, ZNF484, ZNF668, ZP2

Gene list: MAPKAPK3 knockdown 96h HT29
